# Hesperidin_NCI-H1573

Organism: Homo sapiens
Source: Harmonizome dataset Tahoe Therapeutics Tahoe 100M Perturbation Atlas
Set type: drug perturbation
Association: gene-drug perturbation associations by differential expression of gene following drug perturbation
Measurement: gene expression by RNA-seq

Hesperidin perturbation in NCI-H1573 cell line (Tahoe Therapeutics)

Increased expression (100):
- ERO1A (endoplasmic reticulum oxidoreductase 1 alpha)
- NAMPT (nicotinamide phosphoribosyltransferase)
- RNF145 (ring finger protein 145)
- TOP1 (DNA topoisomerase I)
- RBPJ (recombination signal binding protein for immunoglobulin kappa J region)
- UVRAG (UV radiation resistance associated)
- FTH1 (ferritin heavy chain 1)
- RICTOR (RPTOR independent companion of MTOR complex 2)
- FTL (ferritin light chain)
- ARRDC3 (arrestin domain containing 3)
- FNDC3B (fibronectin type III domain containing 3B)
- CAPZA2 (capping actin protein of muscle Z-line subunit alpha 2)
- GCLC (glutamate-cysteine ligase catalytic subunit)
- RAB7A (RAB7A, member RAS oncogene family)
- PTPRM (protein tyrosine phosphatase receptor type M)
- ADAM17 (ADAM metallopeptidase domain 17)
- LRP1B (LDL receptor related protein 1B)
- TPD52 (tumor protein D52)
- PPP2R2A (protein phosphatase 2 regulatory subunit Balpha)
- NCKAP1 (NCK associated protein 1)
- SLMAP (sarcolemma associated protein)
- PABPC1 (poly(A) binding protein cytoplasmic 1)
- ANKRD10 (ankyrin repeat domain 10)
- ROBO1 (roundabout guidance receptor 1)
- SOD2 (superoxide dismutase 2)
- FHIP1A (FHF complex subunit HOOK interacting protein 1A)
- KDM6A (lysine demethylase 6A)
- HSPA5 (heat shock protein family A (Hsp70) member 5)
- SMURF1 (SMAD specific E3 ubiquitin protein ligase 1)
- PGK1 (phosphoglycerate kinase 1)
- BIRC3 (baculoviral IAP repeat containing 3)
- HBP1 (HMG-box transcription factor 1)
- RPLP0 (ribosomal protein lateral stalk subunit P0)
- LMO7 (LIM domain 7)
- DHX15 (DEAH-box helicase 15)
- USP9X (ubiquitin specific peptidase 9 X-linked)
- NUP58 (nucleoporin 58)
- WASF2 (WASP family member 2)
- ARL8B (ARF like GTPase 8B)
- SCD (stearoyl-CoA desaturase)
- PCBP2 (poly(rC) binding protein 2)
- ATP1B1 (ATPase Na+/K+ transporting subunit beta 1)
- PTMA (prothymosin alpha)
- PTPRJ (protein tyrosine phosphatase receptor type J)
- TRA2A (transformer 2 alpha homolog)
- WAC (WW domain containing adaptor with coiled-coil)
- RPS6KA3 (ribosomal protein S6 kinase A3)
- ATP13A3 (ATPase 13A3)
- SEMA4B (semaphorin 4B)
- ANXA2 (annexin A2)
- AP1S3 (adaptor related protein complex 1 subunit sigma 3)
- ENO1 (enolase 1)
- MARK3 (microtubule affinity regulating kinase 3)
- HELZ (helicase with zinc finger)
- TPT1 (tumor protein, translationally-controlled 1)
- ANXA1 (annexin A1)
- NPM1 (nucleophosmin 1)
- FAM13A (family with sequence similarity 13 member A)
- MYOF (myoferlin)
- TKT (transketolase)
- TFG (trafficking from ER to golgi regulator)
- TBC1D8 (TBC1 domain family member 8)
- SLC38A1 (solute carrier family 38 member 1)
- USP3 (ubiquitin specific peptidase 3)
- ABTB2 (ankyrin repeat and BTB domain containing 2)
- DYRK1A (dual specificity tyrosine phosphorylation regulated kinase 1A)
- ANXA5 (annexin A5)
- ARID2 (AT-rich interaction domain 2)
- CD55 (CD55 molecule (Cromer blood group))
- BHLHE40 (basic helix-loop-helix family member e40)
- WDR45B (WD repeat domain 45B)
- PTPN12 (protein tyrosine phosphatase non-receptor type 12)
- GPBP1 (GC-rich promoter binding protein 1)
- RPS4X (ribosomal protein S4 X-linked)
- TXNRD1 (thioredoxin reductase 1)
- TMEM165 (transmembrane protein 165)
- MATR3 (matrin 3)
- ZMYM2 (zinc finger MYM-type containing 2)
- UBE2D3 (ubiquitin conjugating enzyme E2 D3)
- TMSB10 (thymosin beta 10)
- STRN3 (striatin 3)
- MSMO1 (methylsterol monooxygenase 1)
- GSK3B (glycogen synthase kinase 3 beta)
- ECT2 (epithelial cell transforming 2)
- CAV1 (caveolin 1)
- RAB21 (RAB21, member RAS oncogene family)
- PDE4D (phosphodiesterase 4D)
- TENT5A (terminal nucleotidyltransferase 5A)
- USP12 (ubiquitin specific peptidase 12)
- PDE8A (phosphodiesterase 8A)
- ATG14 (autophagy related 14)
- PDIA6 (protein disulfide isomerase family A member 6)
- TMEM41B (transmembrane protein 41B)
- KCMF1 (potassium channel modulatory factor 1)
- KDM3A (lysine demethylase 3A)
- PM20D1 (peptidase M20 domain containing 1)
- HOOK2 (hook microtubule tethering protein 2)
- KDM5B (lysine demethylase 5B)
- RAB27B (RAB27B, member RAS oncogene family)
- PPTC7 (protein phosphatase targeting COQ7)

Decreased expression (100):
EGFR, GAPDH, TBC1D22A, LAMC2, MT2A, OSMR, STAT1, NDRG1, DOCK5, HSP90B1, MCL1, EFNA5, ITGA2, LAMA4, MKI67, PITPNC1, ANKRD12, DDX17, SEMA3C, SLTM, RALGAPA2, STC1, GOLGB1, GBE1, ZNF638,
DSCAM, BPTF, EIF2AK2, TMTC2, PATJ, AKAP9, CES1, PTPRD, NABP1, AGO2, AGAP1, EXT1, BLZF1, RTN4, BCAR3, BABAM2, RAD51B, DOCK1, GPATCH2L, VCL, FOXP1, SLC9D1, SUMF1, ANKHD1, RABGEF1,
PPFIA1, SRRM2, ATP11A, EYA2, MKNK2, MYL12A, EGR1, CEACAM6, MBD5, USP34, CSNK1A1, ACAP2, NPC1, CTNND1, VPS13B, SENP5, SLC25A37, ZBTB20, ACTR2, TRIM56, PHLDA1, NSUN6, SAMD4A, BOD1L1, TMEM45B,
WDR26, SEPTIN10, LANCL2, NF1, LGALS12, AGO3, KCNK1, MYO1E, GOLGA4, PRELID2, EIF4G3, FNIP1, CUL4A, CDCP1, KIAA1328, H1-0, FAAH2, ASH1L, MYCBP2, TRIP12, AP3B1, SLC16A3, SHANK2, EPAS1, MTERF1
